danazol-1954
Homo sapiens, Harmonizome dataset CMAP Signatures of Differentially Expressed Genes for Small Molecules

Set type: small molecule perturbation
Association: gene-small molecule associations by differential expression of gene following small molecule perturbation
Measurement: gene expression by microarray

Increased expression (100):
CD24 MED27 GMEB1 WDR45 PISD KCTD12 PLXNB2 TGFA PPP4R3A RNF24 EPS8L1 SNX1 PDLIM5 ZNF142 GJB3 CYB561 ITSN1 HP1BP3 BBLN GPRC5C LPIN1 LRRC1 AMBRA1 OTUD4 WASHC4
RRP1 TAF12 SLC3A2 CAPRIN1 GRK6 DHRS2 SHMT1 FZD8 ATF6 ZMAT5 IGFBP5 C2orf68 COPS7B SERPINA1 PLSCR3 PREP CTNNBIP1 B3GALNT1 CIZ1 WIZ NR1H2 PDZD2 NBL1 HMOX1 GPN3
WDR76 TCF20 ID1 NAAA M6PR LPP PKD1 VPS13D PIEZO1 MYL9 MNS1 SEMA3F HSPA5 BHLHE40 NCBP1 SYNGR1 MICALL1 DENND2A TRA2B SKAP2 ANGEL1 CD2BP2 CTH DUS2 SLC38A12
NOTCH2 RGS4 ZNF609 ISCA1 PIK3R2 SBF1 SOWAHC PLCG1 ATM RAB3IL1 EPHA1 ARVCF PTHLH PHKG2 RANBP3 HIF1AN AP1S1 KLF5 KLF12 ARFRP1 HSPA6 PPDPF NSUN5P1 SP100 DDIT4

Decreased expression (99):
AATF ACVR2B ADAT1 AMOTL2 ANXA2P3 AP1B1 ARGLU1 AUNIP B4GALT2 BBOF1 BIRC3 BRD9 C1orf115 CBR4 CCN2 CD53 CHPF CISH CLK2 CLPX CNKSR1 CPA2 CPOX CSGALNACT2 CTNNAL1
DENND1B DNAJC12 DPYD EPM2AIP1 ERMP1 FANCC FBXO5 FBXW12 FPGS FZD4 GCA GLB1L2 GRAMD4 GRPR HDAC9 HMG20A IL24 KDM5C KIAA0894 LAMA5 MAD2L1 MAGEA3 MANBA MBD5 MINDY3
MITF MSANTD2 MTMR12 NMNAT2 NOD1 OGDH OR7E156P OSTM1 PAK1IP1 PARG PARP16 PIK3C2B PPP1R9A PPRC1 PTPN4 PTPRM PTX3 RAD51AP1 RGP1 RMI1 RPL23AP32 RPRD2 RWDD3 SCAMP5 SETD1B
SH2B3 SLC25A38 SLC5A5 SP3 STARD13 SUN2 SYF2 TAOK1 TEAD1 TFB2M TGFBRAP1 THAP10 TMEM184C TMEM242 TRIM45 TRIM5 TSEN2 TTI1 USP6 YARS2 ZFAND3 ZNF302 ZNF430 ZNF468
